Organism: Homo sapiens
Source: Enrichr library HDSigDB Human 2021
Set type: gene signatures collected for Huntington's disease research
Resource: https://www.hdinhd.org/

Genes (125):
ABCD2 ADAR ADCYAP1R1 APLP2 ARHGEF2 ARNT2 ARPP19 ATE1 ATP1B1 ATP2B2 ATP6V0A1 BRAF BSN BTBD3 CASK CDK5R1 CDS2 CELF1 CHRFAM7A CHRM1 CHRNA7 CKAP5 CNOT7 CNR1 CRK
CRKL DNAJC5 DTNA EIF2AK1 ENO2 EPAS1 EPHA4 FSCN1 FUT9 GABRA1 GABRB2 GABRB3 GABRG2 GMFB GNG12 GNG2 GNPTAB GRIA3 HSD17B7 HSPA4L IDS IL6ST IMPDH2 KCNA2 KCNA6
KCNJ11 KIF1A KIF3B KIF5C KLHL24 KPNA1 LEFTY1 LEFTY2 LRRC8C MAPK14 MAPK8 MAPK9 MAPKBP1 METAP2 MKNK1 NCOA2 NDRG3 NR3C1 NRCAM NSD1 NSF OTUD6B PAFAH1B2 PCDH7 PDE1A
PDE7A PFDN1 PFKM PGAM1 PGAM4 PHOSPHO2 PIK3R1 PIP5K1C PLCB1 PPP1CC PPP2R2B PPP3CB PPP3R1 PVALB RASGRP1 RGS4 RNF14 SEL1L SGIP1 SH3GL2 SHC3 SIRPA SIRPB1 SIRPG SLC1A1
SMAD3 SOCS5 SRP19 SRXN1 ST3GAL2 STAM2 SULT4A1 SYNJ2 SYT1 TCF4 TGFBR1 TIMP2 TJP1 TRIM37 TSPAN5 TUBA4A TUBB4A UBE2W USP15 USP22 VSNL1 WNT3 XPO7 YWHAH ZNF148

Gene set: Neuron Gene Module From Mouse Brain PMID20616000
Study: PMID:20616000
